LJP007 A549 24H-tivantinib-0.37
Homo sapiens, Enrichr library LINCS L1000 Chem Pert

Set type: genes differentially expressed after treatment with a drug or compound
Resource: https://clue.io/

Up-regulated or higher (9):
- ABAT (4-aminobutyrate aminotransferase)
- DHRS2 (dehydrogenase/reductase 2)
- GADD45A (growth arrest and DNA damage inducible alpha)
- H2BC12 (H2B clustered histone 12)
- IGHD (immunoglobulin heavy constant delta)
- IGKV1-5 (immunoglobulin kappa variable 1-5)
- INPP4B (inositol polyphosphate-4-phosphatase type II B)
- SAMD4A (sterile alpha motif domain containing 4A)
- TFF1 (trefoil factor 1)

Down-regulated or lower (5):
- ASNS (asparagine synthetase (glutamine-hydrolyzing))
- CDK1 (cyclin dependent kinase 1)
- CPA3 (carboxypeptidase A3)
- LUM (lumican)
- SELENBP1 (selenium binding protein 1)
